Set: prdm1 00000000 e9dot5 placenta lof mouse gpl6887 gse39584
Species: Mus musculus
Database: Enrichr library TF-LOF Expression from GEO
Study: GSE39584
Set type: genes differentially expressed after knockdown, knockout, mutation or overexpression of the named gene
Resource: http://www.ncbi.nlm.nih.gov/geo/

Up-regulated or higher (240):
4930533L02Rik, Abce1, Abcf3, Actn3, Adap1, Adig, AI661453, Aoc3, Apba1, Apof, Arb2a, Arfip2, Art5, Asap2, Asns, Atp11b, B3gnt3, Baz1a, BC023829, Bmpr2, Bzw2, Cald1, Calhm4, Capn1, Cbx3,
Ccdc121, Ccdc136, Ccdc32, Cct6b, Cd200, Cd300a, Cdc42ep4, Cdk14, Ceacam15, Cep162, Cep43, Cept1, Chga, Chmp1b2, Cpm, Cr1l, Crbn, Cstf2, Cuta, Cyb5b, Cyp20a1, Cyp2g1, Dab2ip, Dcaf13, Dclk3,
Ddo, Defa1, Dgkd, Dock9, Dusp29, Dync1i1, E2f7, Eef1d, Eef2k, Eif2d, Eif4e, Elf5, Elmo1, Eloa, Epha6, Esrrb, Fam110c, Fancl, Fbxl4, Foxq1, Gabrg1, Garin1b, Ggn, Ghsr, Glrx3,
Glt1d1, Gmpr2, Gne, Gnpda2, Golph3l, Gpr149, Gpr37, Greb1, Grk2, Gstcd, Hdac10, Heatr5b, Hectd1, Hgs, Hipk1, Hmox1, Homer3, Hps6, Hs3st3b1, Il10rb, Il24, Irx2, Itga6, Itga9, Jph1,
Kcmf1, Kctd12, Kif1b, Klra16, Knstrn, Kpna7, Kremen2, Lamp2, Larp1, Lipe, Lrrc3b, Lztfl1, Lzts3, Magea9, Man1a, Map2k1, Map3k7, Mapkapk3, Mbip, Mia, Midn, Mkrn1, Mlx, Mmp1a, Mtfmt,
Nap1l1, Ncoa1, Necap2, Nfat5, Nfib, Nlrx1, Nostrin, Npnt, Ntsr1, Nuak1, Or1m1, Or2t26, Or4c115, Or4c123, Or4l1, Or51h5, Or6e1, Osbpl10, Otud7a, Pdzd8, Pebp1, Pfpl, Phactr1, Pla2g2f, Pla2g5,
Plod2, Plxdc1, Pou2af2, Prkx, Prl5a1, Prpf40b, Prss23, Prss58, Prx, Ptgis, Ptgr1, Ptprz1, Pudp, Pygb, Qars1, R3hdm2, Rab3il1, Rabif, Rbm10, Ret, Rnf19b, Rpap1, Rpia, S100z, Sack1f,
Sema6a, Shtn1, Siah2, Slamf8, Slc25a32, Slc28a2b, Slc35g1, Slc37a2, Slc6a4, Smg6, Smgc, Snhg1, Snrk, Socs3, Spen, Spn, Add1, St3gal4, St8sia3, Stam2, Sugp1, Svil, Tcf4, Tcf7, Tcirg1,
Terf2ip, Tex261, Tfap2a, Thnsl1, Tiam1, Tmem175, Tmem225, Tmem53, Tmem81, Tmx3, Tpm1, Trim6, Trim8, Tspan18, Ttc39c, Tubgcp4, Txnrd1, Tymp, Uck2, Uggt2, Unc93b1, Usp15, Usp50, Vamp7, Vav2,
Vmn2r78, Was, Wdr18, Wnt16, Zbtb18, Zc3h6, Zc3h7a, Zcchc9, Zdhhc20, Zfp280c, Zfp367, Zfp607b, Zfp608, Zfp74, Zfp786

Down-regulated or lower (275):
Ap1g1, Sack1d, Dlx3, Bcl9l, Mfge8, Piezo2, Mageh1, Cd59b, Gpat3, D430041D05Rik, Anxa6, Zcwpw1, Ceacam11, Slc25a27, Plcxd1, Flt1, Nnat, Sh2b1, Cxadr, Sgpp2, Dync2h1, St14, Cxcr1, Lalba, Flvcr2,
Ppfia1, Ankrd2, Maff, Ccnd1, Cnnm3, Tmem201, Dapk1, Hr, Plekhg2, Itk, Hsd11b2, Brd8, Dleu2, Inip, Sik3, Garin5a, CYHR1, Krt77, Zfp532, Unc13b, Coa3, Hmgcl, Rnf170, Arhgef11, Slc45a4,
Fcer1g, Tpst1, St6galnac2, E230020D15Rik, Aoc1l2, Trim45, Grb10, Arl6ip1, Tubb2b, Gstm6, Slc67a1, Dapk2, Akap5, Slc4a2, Cptp, Rdm1, Hagh, Ppp4r3a, Polr2e, Plvap, Faah, Cacfd1, Hps1, Tceal9, Uqcrc1,
Gsto1, Gas2l3, Agfg2, Zkscan2, Akap7, Fam13b, Rab11fip4, Cd244a, Raver1, Slc38a8, Kyat1, Vps51, Ptprf, Slamf7, Col18a1, Ipmk, Sh3tc2, Panx1, Atp2a3, Celsr2, Bcl7a, Plekhg6, Ppp1r3f, Itpkb, Septin5,
Ppcs, Nr2f6, Ankrd1, Pmp22, Art4, Irx4, Tlk1, Gja5, Prr5l, Ap2s1, Mapt, Mtmr14, Msl2, Macrod2, Phactr2, Crcp, Tinagl1, Nol3, Smox, Gzmm, Kbtbd6, Arfgap2, Folr1, Atp11a, Gucd1,
Rxra, Gstz1, Tmem255a, Acadm, Zfp423, Upk3b, Rassf6, Prl3b1, Pla2g4d, Rtn3, Cnksr1, Bcar1, Pole3, Slc12a2, Yif1a, Itga3, Rad54l, Dnah2, Trpt1, Stard5, Cds1, Abcb8, Zfp655, Firre, Tst,
Pcsk6, Fzd5, Tsku, Nat9, Tspan6, Tra2a, Fam171a2, Smpd1, Rdh12, Spart, Adck5, Amigo2, Gnb4, Depdc5, Prdm4, Specc1l, Lama4, Eya3, Proc, Ncmap, Ap2b1, Tdrp, Pgap6, Pepd, Kif2c,
Serpinb3a, Rapgef2, Gja4, Wfikkn1, Rhbdf1, Itprip, Aamdc, C1qtnf4, Tmem132e, Zfp280d, Slc35f2, Stx17, Nrbp1, Peli1, Parp1, Bckdk, P3h2, Csf1r, Plxnd1, Lgi2, Tbc1d2, Tmx2, Alpk3, Maged1, Cdkn2a,
Ms4a10, Pdzd11, Bex3, Gp1bb, Nuak1, Elovl6, Mnmip1, Gatd3a, Asb1, Snx6, Brms1l, Tle6, Hbegf, Nmrk1, Mmp15, Plat, Stard8, Rgs12, Ccl27a, Adarb1, Anapc5, Sox4, Aldh5a1, Ada, 2610528J11Rik,
Abhd11, Arhgap44, Pdlim4, Lpcat4, Pkp4, BC046404, Lsr, Pdgfb, Eif1b, Arhgef16, Ctps2, Kremen1, Cd248, Gpc1, Asb13, Foxf1, Tmem100, Otub1, Chfr, Fgfrl1, Mapk8ip1, Acvr1b, C2cd2, Hey1, Prdm5,
Tead4, Csn3, Samd10, Coa4, Syna, Rpl3l, Lonrf1, Atg9b, Rgs5, Dffa, Bahd1, Tpra1, Cep63, Nkain1, Ehd1, Smad3, Mov10, Tulp1, Serpine2, Arfgef3, Plau, Serpinf1, Gadd45b, Aebp2, Gulo
